Gene list: Genes Up-Regulated In iSPNs Of HD Patients Vs Control PMID32681824
Species: Mus musculus
Database: Enrichr library HDSigDB Mouse 2021
Study: PMID:32681824
Set type: gene signatures collected for Huntington's disease research
Resource: https://www.hdinhd.org/

Genes (378):
Aatk, Abca2, Abhd10, Abhd3, Abr, Acaca, Acap3, Ache, Acot7, Adamtsl1, Adap1, Adarb2, Add3, Adgrb2, Adgrl1, Adgrl2, Aebp1, Agfg2, Ak5, Amer2, Ank3, Ankrd44, Ano4, Ap1s1, Apold1,
Arhgap24, Arhgdia, Arid5b, Atp6v0b, Baiap2, Baiap3, Bap1, Bcl2, Bcor, Bid, Bmper, Bok, Brinp2, Bsg, Btbd2, C1qtnf4, C2, Cadm1, Cadm3, Camkv, Castor2, Ccdc6, Ccdc85b, Ccnd3, Cd22,
Cd81, Cdh12, Cdh20, Cdk18, Cdyl2, Celf2, Cend1, Cercam, Cers4, Cfap161, Chrm1, Clip2, Clmn, Clu, Clvs2, Cmip, Cmtm8, Cntn2, Cntnap3, Cntnap4, Col11a1, Col19a1, Col26a1, Crebrf, Crim1,
Crk, Crtc1, Csmd1, Ctnna3, Ctxn1, Ddn, Deaf1, Dhcr24, Dhfr, Dhrsx, Dnajb2, Dnajc5, Dnm1, Dock11, Dock5, Dpm2, Dpp7, Drc8, Dscam, Dusp8, Dynll2, Efhd1, Efna5, Eif1ax, Elk1,
Entpd6, Erc1, Erc2, Etv1, Exosc6, Faim2, Fam222b, Fbxl20, Fbxo42, Fbxw5, Fchsd2, Fign, Fkbp8, Flrt2, Foxp1, Gab1, Gab2, Gabpb2, Gabrb1, Galntl6, Gapdhrt2, Gatad2b, Gda, Gfap, Git1,
Glra2, Gnai1, Gng3, Gng7, Gpc1, Gpc5, Gpc6, Gpr137, Gpx3, Gpx4, Greb1l, Gria4, Grik5, Grin1, Grina, Grip1, Grk2, Grm8, Guk1, Hapln2, Hif3a, Hipk1, Hpcal4, Hrh3, Hsp90aa1,
Hsp90ab1, Hspa12a, Hspa13, Hspa1a, Hspa1b, Igf1r, Ikzf2, Il1rapl1, Inf2, Ino80d, Ip6k1, Ip6k2, Irf2bp2, Irs2, Jam2, Jund, Kank1, Kat2b, Kbtbd6, Kbtbd7, Kcna2, Kcnd2, Kcnf1, Kcnip4, Kif3c,
Klf12, Klf16, Klf5, L3mbtl4, Lama2, Lamp2, Leng8, Lhfpl2, Limch1, Lingo1, Lingo2, Lmo3, Lpp, Ly6e, Ly6h, Map4k4, Mapk11, Mapk3, Mapk8ip1, Mapk8ip2, Mapkapk5, Mast3, Mboat7, Mbp, Mcrip2,
Mgrn1, Mib1, Mlf2, Mllt3, Mmd2, Mobp, Mpdz, Mrps6, mt-Atp6, mt-Atp8, mt-Co1, mt-Co2, mt-Co3, mt-Cytb, mt-Nd1, mt-Nd2, mt-Nd3, mt-Nd4, mt-Nd4l, mt-Nd5, mt-Nd6, Mtus1, Nat8l, Ncdn, Ncs1,
Ndrg2, Ndrg3, Ndufs7, Necab2, Nfia, Nfkbiz, Nhs, Npas2, Npas3, Nrep, Nrp1, Nrxn3, Ntng1, Ntrk2, Nufip2, Nxn, Oca2, Oprm1, P2ry1, Pawr, Pcdh11x, Pcdh9, Pcsk1n, Pde1c, Pde4b,
Pdk2, Pex5l, Phf21b, Phyhip, Plcg2, Plxnb1, Por, Ppfia3, Prickle1, Prkca, Prkch, Prkg1, Prnp, Prrt1, Psd, Psph, Ptges3, Ptms, Ptov1, Ptpn9, Ptprk, Ptprn, Qrich2, R3hdm2, Rangap1,
Rap1gap2, Rapgef3, Rapgef5, Rapgefl1, Rasd1, Rasd2, Rasgef1b, Rbfox1, Rbms3, Reep2, Rgs6, Rhbdd2, Rhob, Rnf187, Rnf220, Rundc3a, Scamp5, Scn1b, Selenow, Sema6a, Serpine2, Sesn3, Sez6l, Sgta, Sh3d19,
Sh3rf2, Shc3, Slc12a3, Slc22a17, Slc26a3, Slc27a6, Slc30a10, Slc38a2, Slc39a11, Slc7a11, Slc8a1, Snph, Snrpn, Snx31, Sorl1, Sox5, Sox8, Spp1, St18, St8sia1, St8sia5, Stard7, Stk11, Sun2, Syngr1,
Synpo, Syt11, Syt12, Tapbp, Tbc1d1, Tbl1xr1, Tcap, Tcf4, Tecr, Tef, Tfeb, Thrb, Thy1, Tll1, Tmbim6, Tmem130, Tmem144, Tmem38a, Tmem47, Tmem59l, Tmtc1, Tmtc2, Tnr, Tob1, Togaram2,
Tpi1, Tprn, Trap1, Trps1, Tspan5, Tspyl1, Txnip, Ubash3b, Ube2h, Ube2m, Ube2r2, Ube2z, Uhrf2, Unc13c, Usp54, Vgf, Vipr1, Vwc2, Wwox, Yjefn3, Ypel1, Ypel3, Ywhag, Zbtb4, Zbtb8os,
Zeb2, Zer1, Zhx2
